# CPC008 MCF7 6H-kuc104495 kuc104495n-10.0

Organism: Homo sapiens
Source: Enrichr library LINCS L1000 Chem Pert
Set type: genes differentially expressed after treatment with a drug or compound
Resource: https://clue.io/

Up-regulated or higher (56):
ABCC3, ADAP2, AKIRIN2-AS1, ALPG, AURKA, BCL6, C11orf71, CCDC59, CD40, CDKN2D, CHKB, CLCNKB, COPE, CYP1A2, DPT, DYRK1B, ECPAS, EI24, EID1, GUF1, HEBP1, HLF, HLTF, HMBS, ID4,
IFT81, IGF2R, IMPG1, ITIH4, KCNA3, KCNK15, KIAA0319L, KIF1B, KRT4, LILRB3, MAGOHB, NPR2, NR0B1, NR0B2, NR2E3, OR10J1, PDE6G, PLP2, PRCP, PRR5, PVR, SLC25A4, SLC39A4, TG, TGM2,
TM4SF1, TMEM38B, YME1L1, ZNF148, ZNF329, ZNF821

Down-regulated or lower (47):
ELK4, MAP3K4, ADAM23, PAFAH1B3, NUSAP1, ANXA11, PRAF2, FLAD1, LIPA, CROCCP2, ARHGAP32, TMCO1, VAV3, CHIC2, CDC25B, CYLD, DMAC2L, ANKRD10, H4C11, JADE2, ANGPTL2, CYP46A1, RPN1, ST7, RXYLT1,
ANKRD36BP2, ARG2, HTATSF1, CRYZ, ADSL, PHGDH, FDFT1, SKIC2, HADHA, USP14, EED, CROCC, KLHL21, CD86, ADCY10, HROB, CSN3, JMJD6, BLMH, MAP2K5, NUP93, ERAP1
